Organism: Homo sapiens
Source: Enrichr library LINCS L1000 Chem Pert
Set type: genes differentially expressed after treatment with a drug or compound
Resource: https://clue.io/

Up-regulated or higher (57):
AAGAB ABCC6 ABCG2 ACYP2 ADH7 AKR1C1 ALDH6A1 ALG12 AOC4P ARHGAP15 ARHGAP35 ARPP19 ATF4 ATF7IP ATP2A3 ATXN10 BABAM2 BCLAF1 BLNK BLOC1S1 BUB1 CAPN10 CCL5 CD6 CDC45
CDIP1 CEP135 CEP85 CERS4 CHAT CHMP1B CLDN7 CRYZ DENND3 DGCR6L DNAAF2 DYNLL1 EEF1D EHMT1 FGA FMO2 FTSJ1 GABRP GPR88 GYS1 HCG4B HERC6 HESX1 MISP NEU2
NIBAN1 NTRK2 NUCB2 PCM1 PRKAR1B ST3GAL5 TIPARP

Down-regulated or lower (95):
AAK1, ADGRE5, AP3S2, APLNR, APMAP, ARFGAP1, ARHGAP12, ARHGAP33, ARPC2, ASCC3, ASXL2, ATP2C1, BATF, BNIP3, CALU, CAPZA2, CBFA2T2, CDC14B, CDKN1C, CEP104, CNOT6, CRIPT, CTSL, DCAF11, DKFZP434A062,
DNAH9, DNAI2, DNASE1L1, DNTTIP2, DTNB, EAF2, ECPAS, EDA2R, EIF4B, ENPP1, ERLIN1, FZD7, GABBR2, GMFB, HBB, HLA-DRA, HSPG2, HUNK, HUS1, IDH3A, IGFBP1, IL16, ITGA2, ITGA8, KAT8,
KATNA1, KHK, KIAA0319L, KIAA0509, KIR3DL1, KLHL20, KRT31, LAMB4, MACO1, MAP2K3, MPZL1, MYO1F, NMT1, NOX4, NPAS1, NPAS2, NPEPL1, NPR2, NQO2, NRG1, NRP2, NRXN2, NTRK2, OGFOD1, P2RY14,
P2RY2, PLEKHH3, PLXNA1, PNMA2, PPP1R14B, PRR14, RAD9A, RBCK1, REEP4, RPA1, RPL18, RREB1, SOX11, SSTR3, TAF6, TAF7L, TBC1D1, TCP1, TM4SF1, YRDC

Set: CPC006 TYKNU 6H-fgin-1-27-10.0
